# CRCGN013_HEPG2_24H:E11

Organism: Homo sapiens
Source: Harmonizome dataset Carcinogenome Chemical Perturbation Carcinogenicity Signatures
Set type: small molecule perturbation
Association: gene-small molecule perturbation associations by differential expression of gene following small molecule perturbation
Measurement: gene expression by L1000 assay

ethylene thiourea 2.46 um perturbation at 24 h in HEPG2 (Carcinogenome)

Increased expression (19):
LCN2 ALDOC CHN1 HERC6 PEX11A FCHO1 GNAI1 PAF1 EGF SLC25A14 PLSCR1 SSBP2 PROS1 KIFBP GTPBP8 POLR2K LOC102724560 XAF1 PTPN13

Decreased expression (37):
- ST6GALNAC2 (ST6 N-acetylgalactosaminide alpha-2,6-sialyltransferase 2)
- CCNB2 (cyclin B2)
- CDKN1B (cyclin dependent kinase inhibitor 1B)
- PLK1 (polo like kinase 1)
- NGRN (neugrin, neurite outgrowth associated)
- DHRS7 (dehydrogenase/reductase 7)
- LDHD (lactate dehydrogenase D)
- MAPK13 (mitogen-activated protein kinase 13)
- IARS2 (isoleucyl-tRNA synthetase 2, mitochondrial)
- MAP4K4 (mitogen-activated protein kinase kinase kinase kinase 4)
- THAP11 (THAP domain containing 11)
- KDM3A (lysine demethylase 3A)
- TLR4 (toll like receptor 4)
- WDR7 (WD repeat domain 7)
- DUSP11 (dual specificity phosphatase 11)
- HAT1 (histone acetyltransferase 1)
- TNIP1 (TNFAIP3 interacting protein 1)
- S100A4 (S100 calcium binding protein A4)
- RGS2 (regulator of G protein signaling 2)
- GNAS (GNAS complex locus)
- PLEKHG5 (pleckstrin homology and RhoGEF domain containing G5)
- RNPS1 (RNA binding protein with serine rich domain 1)
- HMG20B (high mobility group 20B)
- FRS3 (fibroblast growth factor receptor substrate 3)
- LOC124907782 (dual specificity protein phosphatase 22)
- NT5M (5',3'-nucleotidase, mitochondrial)
- SNX11 (sorting nexin 11)
- KRT14 (keratin 14)
- CHRNA6 (cholinergic receptor nicotinic alpha 6 subunit)
- NRIP1 (nuclear receptor interacting protein 1)
- KRT17 (keratin 17)
- PCNA (proliferating cell nuclear antigen)
- MTSS1 (MTSS I-BAR domain containing 1)
- TOR1A (torsin family 1 member A)
- MCTP2 (multiple C2 and transmembrane domain containing 2)
- S100A6 (S100 calcium binding protein A6)
- INSIG1 (insulin induced gene 1)
